# CPC006 MDST8 6H-akt inhibitor iv-10.0

Organism: Homo sapiens
Source: Enrichr library LINCS L1000 Chem Pert
Set type: genes differentially expressed after treatment with a drug or compound
Resource: https://clue.io/

Up-regulated or higher (105):
- AASS (aminoadipate-semialdehyde synthase)
- ACO2 (aconitase 2)
- ACTG1 (actin gamma 1)
- ADH5 (alcohol dehydrogenase 5 (class III), chi polypeptide)
- ADRA2A (adrenoceptor alpha 2A)
- ADRA2B (adrenoceptor alpha 2B)
- AK2 (adenylate kinase 2)
- ANXA4 (annexin A4)
- ARHGAP35 (Rho GTPase activating protein 35)
- ARID5B (AT-rich interaction domain 5B)
- ARIH1 (ariadne RBR E3 ubiquitin protein ligase 1)
- ASAP2 (ArfGAP with SH3 domain, ankyrin repeat and PH domain 2)
- ASRGL1 (asparaginase and isoaspartyl peptidase 1)
- ATP10A (ATPase phospholipid transporting 10A (putative))
- ATP6V1D (ATPase H+ transporting V1 subunit D)
- ATXN2L (ataxin 2 like)
- BLK (BLK proto-oncogene, Src family tyrosine kinase)
- C5 (complement C5)
- CACNG4 (calcium voltage-gated channel auxiliary subunit gamma 4)
- CACNG5 (calcium voltage-gated channel auxiliary subunit gamma 5)
- CASP6 (caspase 6)
- CAV2 (caveolin 2)
- CCHCR1 (coiled-coil alpha-helical rod protein 1)
- CCL17 (C-C motif chemokine ligand 17)
- CCL25 (C-C motif chemokine ligand 25)
- CD244 (CD244 molecule)
- CDC14B (cell division cycle 14B)
- CDC45 (cell division cycle 45)
- CEP76 (centrosomal protein 76)
- CETN2 (centrin 2)
- CLN5 (CLN5 lysosomal BMP synthase)
- CLN8 (CLN8 transmembrane ER and ERGIC protein)
- CLOCK (clock circadian regulator)
- CLPP (caseinolytic mitochondrial matrix peptidase proteolytic subunit)
- CMC2 (C-X9-C motif containing 2)
- COL1A1 (collagen type I alpha 1 chain)
- CPD (carboxypeptidase D)
- CST8 (cystatin 8)
- CTBP1 (C-terminal binding protein 1)
- CYP51A1 (cytochrome P450 family 51 subfamily A member 1)
- CYTH1 (cytohesin 1)
- DDX28 (DEAD-box helicase 28)
- DHRS7 (dehydrogenase/reductase 7)
- DICER1 (dicer 1, ribonuclease III)
- DMWD (DM1 locus, WD repeat containing)
- DYNC1LI1 (dynein cytoplasmic 1 light intermediate chain 1)
- EDA (ectodysplasin A)
- EIF2B3 (eukaryotic translation initiation factor 2B subunit gamma)
- EIF2S2 (eukaryotic translation initiation factor 2 subunit beta)
- EIF4EBP2 (eukaryotic translation initiation factor 4E binding protein 2)
- ENPP1 (ectonucleotide pyrophosphatase/phosphodiesterase 1)
- EPHB2 (EPH receptor B2)
- EYA2 (EYA transcriptional coactivator and phosphatase 2)
- FBXL12 (F-box and leucine rich repeat protein 12)
- FBXO9 (F-box protein 9)
- FOXC2 (forkhead box C2)
- GYPA (glycophorin A (MNS blood group))
- HIGD1B (HIG1 hypoxia inducible domain family member 1B)
- HIGD2A (HIG1 hypoxia inducible domain family member 2A)
- HNF4G (hepatocyte nuclear factor 4 gamma)
- HOMER2 (homer scaffold protein 2)
- HSD17B11 (hydroxysteroid 17-beta dehydrogenase 11)
- HSP90B1 (heat shock protein 90 beta family member 1)
- HSPH1 (heat shock protein family H (Hsp110) member 1)
- IGHM (immunoglobulin heavy constant mu)
- IL13RA1 (interleukin 13 receptor subunit alpha 1)
- ITGA2B (integrin subunit alpha 2b)
- KCTD5 (potassium channel tetramerization domain containing 5)
- KIF5C (kinesin family member 5C)
- LAMB1 (laminin subunit beta 1)
- MARS1 (methionyl-tRNA synthetase 1)
- MEAK7 (MTOR associated protein MEAK7)
- MELK (maternal embryonic leucine zipper kinase)
- MMP1 (matrix metallopeptidase 1)
- MNAT1 (MNAT1 component of CDK activating kinase)
- MVB12B (multivesicular body subunit 12B)
- NABP1 (nucleic acid binding protein 1)
- NOP14-AS1 (NOP14 antisense RNA 1)
- NOS3 (nitric oxide synthase 3)
- NPDC1 (neural proliferation, differentiation and control 1)
- NPHP4 (nephrocystin 4)
- NPPB (natriuretic peptide B)
- NR0B1 (nuclear receptor subfamily 0 group B member 1)
- NR0B2 (nuclear receptor subfamily 0 group B member 2)
- NTRK2 (neurotrophic receptor tyrosine kinase 2)
- OGT (O-linked N-acetylglucosamine (GlcNAc) transferase)
- PHGDH (phosphoglycerate dehydrogenase)
- PLCE1 (phospholipase C epsilon 1)
- PMAIP1 (phorbol-12-myristate-13-acetate-induced protein 1)
- PRAF2 (PRA1 domain family member 2)
- PSIP1 (PC4 and SRSF1 interacting protein 1)
- PTK2B (protein tyrosine kinase 2 beta)
- RAD50 (RAD50 double strand break repair protein)
- RBM15B (RNA binding motif protein 15B)
- SGF29 (SAGA complex associated factor 29)
- SLC14A2 (solute carrier family 14 member 2)
- SLC27A3 (solute carrier family 27 member 3)
- UBE2C (ubiquitin conjugating enzyme E2 C)
- UBQLN2 (ubiquilin 2)
- UBTD1 (ubiquitin domain containing 1)
- UTP14A (UTP14A small subunit processome component)
- WASHC3 (WASH complex subunit 3)
- ZNF586 (zinc finger protein 586)
- ZXDB (zinc finger X-linked duplicated B)
- ZXDC (ZXD family zinc finger C)

Down-regulated or lower (68):
ACOT7 ADAM3A ADAMTS7 ANGPT2 ANK1 ANO10 APOC4 APPBP2 ARHGAP33 ARMCX6 ASGR2 BABAM2 C6orf62 CACNB1 CAPNS1 CD4 CD7 CENPC CLSTN1 CNOT8 COL10A1 COPE CYP2A7P1 DIAPH1 DKC1
DUSP1 EED EFNA4 EID1 EIF5A EML3 ERN1 FH FZR1 HBB HFE HNRNPL IFT81 IGF1R IGF2R IGFALS IL1R1 LINC00472 MOG MSH6 NCK2 NPAS2 NR4A2 NRAS NRSN2
NRTN P2RY13 P2RY2 PDE4DIP PHC1 PPIG PPP1R15A PTMA RRN3 SNHG32 SNX6 STX4 TAF6 TLK2 TMEM258 WDR83OS XBP1 ZKSCAN4
